# Mapping Allelome Tissue-Specific Allelic GSE75957 12

Organism: Mus musculus
Source: Enrichr library RNAseq Automatic GEO Signatures Mouse
Set type: genes differentially expressed between conditions of a GEO RNA-seq study

Up-regulated or higher (250):
Inpp4b, Fam174b, Cfh, Scn5a, Lmo7, Ccng1, Dlat, Cacna2d1, Myom1, Tmem65, Usp13, Zfp106, Ndrg2, Ptprm, Chpt1, Ndufa10, Hspa9, Txlnb, Gk, Tmtc1, Nipsnap2, Adk, Ppp1r14c, Sdha, Lpin1,
mt-Atp6, Actc1, Cox6c, Cap2, Hipk3, Pdk1, Ccdc141, Ghr, Pln, Fgf1, Nceh1, Tln2, Mybpc3, F13a1, Agtpbp1, Rilpl1, Phyh, Gm14391, Ppargc1a, Uqcrh, mt-Co3, Ank1, Mbnl1, Slc4a3, Corin,
Timp3, Sgcb, Ldb3, Angpt1, Hspb8, Sspn, Ehbp1l1, Kif1b, Opa1, Pik3r1, Zfp1003, Hopx, mt-Nd3, Lama2, Nnt, Hadha, Mpc1, Usp28, Cop1, Fndc5, Ank2, Agl, Sdhb, Psme4, Mtrnr2l7,
Lrrc39, Sucla2, Ccdc80, Cycs, Mef2c, Mdh1, Rasal2, Tmem38a, Bzw2, Pdlim5, Pcmtd1, RP24-560O24.2, Acacb, Nrap, Popdc2, Schip1, Rgs5, Gpcpd1, Clasp1, Slc25a20, Hmcn1, Pdhb, Ogn, Ppp1r12b, Limch1,
Slc25a4, Pdk4, mt-Atp8, Mtus2, Ogdh, Sord, Cmya5, Fyco1, Art3, Myom2, Mindy2, Atp5pb, Zfp970, Myh6, Actn2, Pcdh7, Akap6, Hrc, Ppm1k, Srl, Cdc37l1, Uqcrc2, Hsdl2, Ptgr2, Svil,
Ces1d, Tnnc1, Sptb, Retreg1, Clic5, Pde3a, Pdha1, Alpk3, Ankrd23, Cpeb3, Acadvl, Egln1, Ndufs6, Ryr2, Smpx, Gpam, Acss1, Cpe, Ppp1r3c, Mmut, Abca8a, Lrrc2, Ppip5k2, Aldh6a1, Eno3,
Vldlr, Nampt, S100a1, Plin4, Drc8, Map3k20, Dmd, Fhl2, Kcnip2, Col4a5, Antxr2, Jam2, Nebl, Dcn, Cdh2, Syne1, Acot13, Jph2, Sod2, Abhd18, Ndufa5, Pde4dip, Ndufs1, Echs1, Klhl24,
Rcan2, Cdh13, Pgam2, Alpk2, Ephx2, Nr1d2, Pkia, Chchd3, Bnip3, Tars3, Pygm, Pfkm, Klhl31, Slc8a1, Rhobtb1, Oxct1, Strip2, Rragd, Adprhl1, Myh7b, Clu, Asph, Ablim1, Osgepl1, Tpm1,
Cp, Dmpk, Kansl1l, Hadhb, Acadm, Rbm20, Atp2a2, Uqcrb, Aco2, Des, Asb2, Ivns1abp, Ndufv2, Coq9, Fitm2, Kiz, Myl3, Mlf1, Ndufaf4, Csde1, Abcc9, Tmod1, Cryab, Ak1, Cavin2,
Homer1, Vwa8, Lpl, Rhoq, Pam, Cped1, Atp5pd, Acsl1, Fhod3, Slmap, Mrpl42, Myzap, Atp5f1c, Ttn, Etfdh, Irs1, Dnajb4, Filip1, Cd36, Mylk3, Nexn, Fry, Tnnt2, Plaat3, Slc25a13

Down-regulated or lower (250):
2900026A02Rik, Abcb1b, Actb, Actg1, Actn4, Actr2, Adam10, Adcy7, Adgrg1, Adgrg6, Afap1, Afap1l2, Alpl, Amot, Ankrd13a, Anxa2, Anxa4, Ap2a2, Appbp2, Arf2, Arhgap1, Arhgdia, Arhgef1, Arhgef5, Arhgef6,
Arl6ip1, Atp11a, Atp6v0c, Atp6v0d1, Atxn10, Basp1, Baz2a, Bbx, Bcar1, Bcar3, Bclaf3, Brd3, C2cd2, Ca4, Cald1, Cd164, Cd63, Cd9, Cdh5, Cdkn1c, Cds1, Cfl1, Clip2, Cmtm4, Cnn3,
Col4a1, Coro1b, Ctdspl, Cts6, Ctsa, Cttn, Cul4b, Cul7, Cyb5r3, Ddb1, Ddr1, Dlg5, Dlgap4, Dnmt3a, Dock5, Eif1, Eif1a, Epas1, Eps8l2, Ero1a, Ets2, Exoc3l4, Ext2, Ezr, Faf2,
Fbxl19, Fbxo21, Fbxw8, Flnb, Fn1, Fscn1, Ftl1, Ganab, Gata2, Glmp, Gm15542, Gm2a, Gnai2, Gnai3, Gnb1, Gnb2, Gng12, Gpr137b, Gprc5c, H3f3b, Hbb-bt, Helz, Hmgn1, Hmgn2, Hnrnpa2b1,
Hnrnpa3, Ifnar1, Igf2, Inf2, Itga3, Itga5, Jade1, Jade3, Jup, Kank1, Kat7, Kazn, Kdm1b, Khnyn, Kit, Klhl13, Krt18, Krt19, Krt7, Krt8, Lama5, Las1l, Lasp1, Lepr, Lgals9,
Lima1, Llgl2, Lrrc59, Maged1, Maged2, Maoa, Marcksl1, Mbnl3, Mest, Mfge8, Mlec, Morf4l2, Mta3, Mtmr4, Myh9, Myof, N4bp2, Natd1, Ndrg1, Nectin2, Niban2, Nid1, Nrk, Nucleolin, Otud5,
P4hb, Pabpc1, Pcbp1, Pdia3, Pdlim1, Peg10, Peg3, Pex5, Phf13, Phf8, Phlpp2, Plagl1, Plbd1, Plekha6, Plekha7, Plekhh1, Plvap, Plxnb1, Podxl, Poldip3, Pparg, Ppia, Prdx4, Prrc2a, Cap1,
Ptbp1, Ptbp3, Pxn, Rad21, Rbms1, Rbms2, Rflnb, Rhox6, Rhox9, Ripor1, Rlim, Rnf4, Rpl10, Rrbp1, Rxra, Rybp, S100a6, Sdc1, Sec61a1, Sema4d, Septin8, Septin9, Serpine2, Sfi1, Shisa5,
Sin3b, Slc26a2, Slc2a1, Slc30a4, Slc38a1, Slc38a4, Slc38a6, Slc39a14, Slc3a2, Slc40a1, Slc45a4, Slc4a2, Slc7a5, Snx9, Sparc, Spen, Stt3a, Tagln2, Tardbp, Tbrg1, Tdrp, Tfrc, Tinagl1, Tmbim6, Tmem123,
Tmem150a, Tnfaip2, Tnrc18, Tns3, Tpcn1, Tpm4, Trim25, Uaca, Uba6, Ubb, Ube2h, Ube2o, Ube2z, Unc119b, Unc5b, Vasp, Vat1, Vmp1, Ywhab, Ywhae, Ywhaz, Zfp568, Zim1, Zmiz1, Zwint

Study: GSE75957
